Ifosfamide-143 mg/kg in Saline-Rat-Bone marrow-3d
Rattus norvegicus, Enrichr library DrugMatrix

Set type: genes differentially expressed in rat or human cells and tissues after a compound
Resource: https://ntp.niehs.nih.gov/drugmatrix/

Up-regulated or higher (311):
Abi3bp, Acaa2, Acp2, Acp5, Acyp1, Adamts9, Aif1, Akr1a1, Akr1c14, Ankmy2, Apoa1, Apobec1, Apoe, Arap1, Arf4, Arl2bp, Arl8b, Armcx2, Arrb2, Atp1b1, Atp2b1, Atp5f1a, B3galnt1, Bcap31, Bkgd,
Bri3, Btf3, C1h19orf12, C1qa, C1qb, C1qc, C2, Cavin3, Ccdc80, Ccl6, Ccn2, Ccng1, Cd63, Cd74, Cdc42, Cdh1, Cdkn1a, Cdkn1c, Cebpd, Chmp5, Cib1, Cisd1, Clec4a, Clec4a3, Clic2,
Clta, Cnn3, Col1a1, Col2a1, Col4a1, Col5a1, Col6a1, Col6a3, Cops9, Cotl1, Cox7a2l, Cp, Cpa3, Crtap, Crym, Cstb, Ctsf, Ctss, Cxcl12, Dab2ip, Dcn, Ddx27, Dlc1, Dnase1l3, Dnpep,
Dpp7, Dusp7, Dync1i2, Ece1, Eef1b2, Eef1g, Ehd1, Ehd2, Ehd4, Enpep, Esam, Esd, Fabp4, Fads3, Farsb, Fat1, Fbln5, Fcgr3a, Fcgrt, Fcna, Fermt2, Fez2, Fgfr2, Fgl2, Fhl2,
Fkbp1a, Fmo1, Fst, Fstl1, Fth1, G0s2, Galnt2, Gask1b, Gja1, Glb1, Glmp, Glul, Gnb1, Gngt2, Gpc1, Gpihbp1, Gpnmb, Gpr88, Gpx3, Gpx8, Grn, Gstp1, Hexa, Hif1a, Hip1,
Hmgn1, Hmox1, Hnrnpk, Hprt1, Hspa8, Hspe1, Htra1, Ibsp, Id1, Id3, Ifngr1, Igfbp5, Irf7, Itm2c, Kank1, Kdelr2, Pnp, Lamb1, Lamp1, Lamtor2, Laptm4b, Laptm5, Lat, Lcp1, Lepr,
Lgals1, Lgals3, Lgals3bp, Lhfpl6, Lix1l, LOC100910973, LOC366772, LOC685020, Loxl1, Lrg1, Lrp1, Lum, Lypla2, Maf, Man1c1, Ebf3, Marcks, Mfap5, Mfge8, Mfn2, Mgat4b, Mgmt, Mgp, Mgst1, Mmp23,
Mrfap1, Mrpl17, Mt3, Mtarc2, Mxd4, Myadm, Ndfip1, Ndufa5, Ndufb8, Nedd4, Nfe2l2, Nfib, Ninj1, Nisch, Nme1, Nme2, Nnat, Npc2, Nptxr, Npy, Nr1h3, Nrep, Oas1k, Pabir1, Pacc1,
Park7, Pcbp1, Pcolce, Pdgfrl, Pdlim1, Penk, Phlda3, Plbd2, Plcg1, Plod2, Plpp3, Pmp22, Pnpla2, Pofut2, Pparg, Ppp2cb, Prdx1, Prg2, Psmb10, Psmb4, Psme1, Psme2, Ptpn11, Ptpn18, Pts,
Pttg1ip, Pyroxd2, Ramp2, Rarres2, Rassf4, Rbis, Rcn3, Rhoc, Rnf130, Rpl23, Rpl35a, Rpl6, Rps20, Rps8, RT1-Da, Rtl8a, S100a13, S100a16, Scamp2, Sdf4, Sdhb, Secisbp2l, Selenof, Selenop, Selenow,
Septin4, Septin9, Serping1, Sh3bgrl3, Shisa5, Skap2, Slc27a3, Slc40a1, Slco2b1, Smap2, Smpd1, Snw1, Snx5, Sox18, Sparc, Sparcl1, Spic, Spon1, Spp1, Ssr2, St3gal6, Stat3, Sulf2, Sult1a1, Sumo3,
Tagln, Tagln2, Taldo1, Tarbp2, Tbc1d2b, Tceal9, Tgoln2, Tm9sf2, Tmem176a, Tmem204, Tmem43, Tmem50a, Tnc, Tns1, Tpm2, Trex1, Tsc22d1, Tsen34, Tspan12, Tspan3, Txn1, Txnip, Tyrobp, Ubl3, Ubxn6,
Uqcrh, Vcam1, Vegfa, Vim, Washc3, Wdr1, Wdr13, Wls, Wsb2, Zfhx4, Zfp36l1

Down-regulated or lower (289):
Abcb10, Abcb6, Abtb1, Actl6a, Akt2, Alad, Alas2, Alox15, Alox5ap, Anp32a, Anp32e, Anxa1, Ap1s2, Ap2m1, Arf5, Arhgap11a, Arhgdib, Arl4a, Arl5c, Asns, Atosb, Babam2, Bcas2, Bloc1s2, Bnip3l,
Bola3, Bpgm, Bst1, Btg2, Ca2, Calm2, Carhsp1, Ccna2, Ccni, Cd36, Cd37, Cd53, Cdc25b, Cdc45, Cdca8, Cdk1, Cdkn2c, Cdkn3, Cdr2, Cdv3l1, Ceacam1, Chordc1, Ckap5, Cks2, Clk3,
Cmpk1, Cmtm7, Cnot8, Cnot9, Cnppd1, Copb2, Cox5a, Coxfa4l3, Cpeb4, Creg1, Csde1, Cyb561a3, Dazap1, Ddx39a, Dek, Dennd5a, Dhrs1, Dhrs11, Dlgap5, Dnajc9, Dohh, Dot1l, Dstn, Dut, Eef1e1,
Eif2s1, Eif4e2, Eif5, Emb, Etnk1, Fam117a, Fam174a, Fam89b, Fancd2, Fbxo7, Fcnb, Fech, Fen1, Flna, Fn3k, Furin, Gadd45a, Gapvd1, Gata1, Gclm, Gda, Glcci1, Glod5, Gmfg, Gpcpd1,
Gpsm2, Grk2, Gtpbp2, Gypc, H1f0, H2ax, H2az2, Haus4, Hbs1l, Hdac1, Hemgn, Hipk1, Hk1, Hmbs, Hmga2, Hnrnpa1, Hnrnpf, Hnrnpm, Hopx, Hp, Hp1bp3, Hspa5, Ifrd2, Incenp, Ints13,
Irf9, Isca1, Jchain, Kat2b, Kcnn4, Kel, Khk, Kif15, Kifc1, Kmt5a, Lbr, Lcn2, Ldha, Ldhal1, Lig1, Lig4, LOC100912041, LOC120102456, LOC682398, LOC685548, Lsm12, Lsm14a, Lsm5, Lsm8, Lsp1,
Lyar, Lyl1, Lyz2, Macroh2a1, Maf1, Mcm4, Med25, Memo1, Minpp1, Mki67, Mkrn1, Mmp14, Mmp9, Mpp1, Mpst, Msrb1, Mthfd2, Mybl2, Myh9, Ncapd2, Ncaph2, Ndel1, Ndufb10, Nedd4l, Net1,
Nfe2, Nkg7, Nlgn2, Nop53, Npm1, Nudt21, Nup210, Nxt1, Papss1, Pcna, Pecr, Pgk1, Pglyrp1, Phospho1, Pip5k1b, Pkib, Plac8, Pnrc2, Polr2g, Ppp1cb, Ppp1cc, Prc1, Prdx2, Prf1, Prph,
Prps1, Prr14, Psmb3, Psmb7, Psmc4, Psmd13, Psme4, Ptp4a3, Ptpa, Ptpn6, Puf60, Rab27a, Racgap1, Rack1, Raly, Rb1, Rbm10, Rfc3, RGD1561181, RGD1564906, Rmnd5a, Rnf10, Rnpep, Rnps1, Rpl10,
Rpl10a, Rpl12, Rpl39, Rps10, Rps15, Rps3a, Rps6, Rpsa, Rrm1, Rsad2, S100a4, S100a9, Selenbp1, Sgf29, Sike1, Slc16a1, Slpi, Sltm, Smad5, Smco4, Snx3, Sod1, Srd5a3, Srgn, Srsf11,
Srsf5, Stmn1, Stradb, Supt16h, Syvn1, Tacc3, Tcp1, Tcp11l2, Tfrc, Tmcc2, Tmed7, Tmem14c, Tmpo, Top1, Tor1aip1, Tprg1l, Tpt1, Trak2, Trim28, Trir, Tspan8, Tuba1b, Tubb4b, Tubb5, Ube2b,
Ubl4a, Ubqln4, Ucp2, Urah, Urod, Usp7, Wbp2, Wdr45, Xpo7, Ybx3, Ypel3, Ypel4, Ywhah, Zfand6
